Gene set: CRCGN016_MCF10A.WT.HP_24H:A08
Species: Homo sapiens
Database: Harmonizome dataset Carcinogenome Chemical Perturbation Carcinogenicity Signatures
Description: 2,2',3,5',6-pentachloro-1,1'-biphenyl 32.71 um perturbation at 24 h in MCF10A.WT.HP (Carcinogenome)
Set type: small molecule perturbation
Association: gene-small molecule perturbation associations by differential expression of gene following small molecule perturbation
Measurement: gene expression by L1000 assay

Increased expression (11):
MYLK, LOXL1, COMP, FGFR4, AGR2, ST3GAL5, IGFBP3, POLR1D, ID2, PPP2R5E, PUM3

Decreased expression (12):
ACOT9, GDF15, DIPK1A, HMG20B, RPA3, CCNB1, AKR7A2, MKLN1, CTPS2, XPO7, KDM3A, APOO
